Organism: Homo sapiens
Source: Harmonizome dataset CMAP Signatures of Differentially Expressed Genes for Small Molecules
Set type: small molecule perturbation
Association: gene-small molecule associations by differential expression of gene following small molecule perturbation
Measurement: gene expression by microarray

Increased expression (98):
- ACRV1 (acrosomal vesicle protein 1)
- ADAM20 (ADAM metallopeptidase domain 20)
- AKAP8L (A-kinase anchoring protein 8 like)
- ALDH6A1 (aldehyde dehydrogenase 6 family member A1)
- ALDOB (aldolase, fructose-bisphosphate B)
- AOAH (acyloxyacyl hydrolase)
- ARHGAP33 (Rho GTPase activating protein 33)
- ASCL1 (achaete-scute family bHLH transcription factor 1)
- ATP1A2 (ATPase Na+/K+ transporting subunit alpha 2)
- C2CD2L (C2CD2 like)
- CADM1 (cell adhesion molecule 1)
- CD163 (CD163 molecule)
- CD4 (CD4 molecule)
- CD5 (CD5 molecule)
- CDY1 (chromodomain Y-linked 1)
- CEACAM3 (CEA cell adhesion molecule 3)
- CHAD (chondroadherin)
- DNAJB12 (DnaJ heat shock protein family (Hsp40) member B12)
- DPEP2 (dipeptidase 2)
- DYRK1A (dual specificity tyrosine phosphorylation regulated kinase 1A)
- EDDM3B (epididymal protein 3B)
- EMILIN1 (elastin microfibril interfacer 1)
- ERCC4 (ERCC excision repair 4, endonuclease catalytic subunit)
- EYA2 (EYA transcriptional coactivator and phosphatase 2)
- FAAH (fatty acid amide hydrolase)
- FAM13C (family with sequence similarity 13 member C)
- FAM163A (family with sequence similarity 163 member A)
- FCAR (Fc alpha receptor)
- FGB (fibrinogen beta chain)
- FRMD4B (FERM domain containing 4B)
- FUT6 (fucosyltransferase 6)
- GAS7 (growth arrest specific 7)
- GBP1 (guanylate binding protein 1)
- GJD2 (gap junction protein delta 2)
- GNAQ (G protein subunit alpha q)
- GRIN1 (glutamate ionotropic receptor NMDA type subunit 1)
- HGD (homogentisate 1,2-dioxygenase)
- HLA-DOA (major histocompatibility complex, class II, DO alpha)
- HNRNPDL (heterogeneous nuclear ribonucleoprotein D like)
- HOXD1 (homeobox D1)
- HOXD13 (homeobox D13)
- HPCA (hippocalcin)
- HSPA6 (heat shock protein family A (Hsp70) member 6)
- HTR4 (5-hydroxytryptamine receptor 4)
- IFNA14 (interferon alpha 14)
- IHH (Indian hedgehog signaling molecule)
- ITGA9 (integrin subunit alpha 9)
- KIF1A (kinesin family member 1A)
- KLK11 (kallikrein related peptidase 11)
- LST1 (leukocyte specific transcript 1)
- MDM2 (MDM2 proto-oncogene)
- MEAK7 (MTOR associated protein MEAK7)
- MECOM (MDS1 and EVI1 complex locus)
- MYH13 (myosin heavy chain 13)
- NMUR1 (neuromedin U receptor 1)
- NPTX1 (neuronal pentraxin 1)
- NR0B1 (nuclear receptor subfamily 0 group B member 1)
- NR4A2 (nuclear receptor subfamily 4 group A member 2)
- NRXN3 (neurexin 3)
- NTNG1 (netrin G1)
- NTRK3 (neurotrophic receptor tyrosine kinase 3)
- PADI4 (peptidyl arginine deiminase 4)
- PALM (paralemmin)
- PAPOLB (poly(A) polymerase beta)
- PDE11A (phosphodiesterase 11A)
- PDE7B (phosphodiesterase 7B)
- PHYHIP (phytanoyl-CoA 2-hydroxylase interacting protein)
- PLA2G2A (phospholipase A2 group IIA)
- PLA2G5 (phospholipase A2 group V)
- PLCE1 (phospholipase C epsilon 1)
- PLVAP (plasmalemma vesicle associated protein)
- PPP1R1A (protein phosphatase 1 regulatory inhibitor subunit 1A)
- PSG9 (pregnancy specific beta-1-glycoprotein 9)
- PTPN12 (protein tyrosine phosphatase non-receptor type 12)
- RAPGEFL1 (Rap guanine nucleotide exchange factor like 1)
- RASGRP2 (RAS guanyl releasing protein 2)
- RDH8 (retinol dehydrogenase 8)
- RIMS1 (regulating synaptic membrane exocytosis 1)
- RNASE1 (ribonuclease A family member 1, pancreatic)
- SCN2B (sodium voltage-gated channel beta subunit 2)
- SLC16A4 (solute carrier family 16 member 4)
- SLC6A16 (solute carrier family 6 member 16)
- SOX2 (SRY-box transcription factor 2)
- SOX5 (SRY-box transcription factor 5)
- SPINK1 (serine peptidase inhibitor Kazal type 1)
- SPX (spexin hormone)
- SRPK3 (SRSF protein kinase 3)
- SRPX2 (sushi repeat containing protein X-linked 2)
- SSX1 (SSX family member 1)
- TACR1 (tachykinin receptor 1)
- TBX6 (T-box transcription factor 6)
- TRPC3 (transient receptor potential cation channel subfamily C member 3)
- TSR3 (TSR3 ribosome maturation factor)
- TTC12 (tetratricopeptide repeat domain 12)
- TXNRD2 (thioredoxin reductase 2)
- USP46 (ubiquitin specific peptidase 46)
- VPS13A (vacuolar protein sorting 13 homolog A)
- ZBTB33 (zinc finger and BTB domain containing 33)

Decreased expression (98):
ZNF76, LRP4, MILR1, ZNF74, BGLAP, LY96, ETS1, KLF3, SIPA1, BACH2, B3GALT4, CCDC9, NGF, EFNB1, ARRB2, CD79B, FKBP10, SIRAL2, GABBR1, ZNF428, OR12D2, PALMD, OR1D2, CATSPERZ, TNFSF15,
PADI1, KCNS1, THSD4, WDR4, NFKBIL1, FBXO31, AGMAT, PRF1, ISYNA1, ENTPD7, NME5, LRRC2, VPS50, KIAA0753, CNIH3, ZNF747, RPGRIP1L, ZNF214, IFI6, PITPNM1, GMPR, KANSL1L, ERAP2, PAK3, JHY,
HSF2BP, CISH, CHMP6, PLEKHO1, TUBG2, EXD3, TUBA4B, ABL2, DCAF13, LOC202181, PLD3, FBXO22, SYT17, ERN2, BTF3P11, S1PR1, MFSD12, OPA3, ATAD5, PLXNB3, ADAMTS20, BEND5, PLEKHB1, CLIC3, C1RL,
THRB, NCS1, DDX6, TRABD, ARHGEF38, PER3, ALDH3B1, MRM1, SLC34A2, PLPPR1, PCDHGA10, MX1, WDR62, RBFOX1, AMDHD2, MCC, C1orf159, TBC1D17, MLYCD, ARHGEF1, PRR4, UNKL, HHAT

Set: furazolidone-4098
